Organism: Rattus norvegicus
Source: Enrichr library DrugMatrix
Set type: genes differentially expressed in rat or human cells and tissues after a compound
Resource: https://ntp.niehs.nih.gov/drugmatrix/

Up-regulated or higher (299):
Abcc1 Abi1 Acaa2 Adgre5 Adss2 Aldh3a2 Alox15 Ankrd13c Anxa1 Arf4 Arl5c Arpc1b Atp1b3 Atp5f1c Atp5mc1 Atp5pb Bcas2 Bpgm Bst1 Btf3 Btg2 C17h6orf62-ps1 C1qc Ca2 Calm2
Canx Cblb Ccdc47 Ccl5 Ccl6 Ccni Ccnt2 Ccz1 Cd36 Cd37 Cd48 Cd53 Cd63 Cd74 Cdc25b Cdc42 Cdc50a Cdh1 Cdk19 Cept1 Cert1 Chtopl1 Clec4a3 Clta Clu
Cnot10 Cnp Copb2 Cops9 Cp Creg1 Crlf3 Csrp1 Cstb Ctse Ctss Cul3 Cxcl12 Cycs Dars1 Ddx6 Degs1 Dek Dennd5a Dnaja2 Dnajc9 Dnase1l3 Dock8 Dstn Dyrk2
Ece1 Eef1b2 Eef1g Eif2s2 Eif3a Eif5b-ps1 Entrep3 Etnk1 Ets1 Evi2a Ewsr1 Fbxl5 Fcmr Fermt3 Fmnl1 Fnbp4 Gda Gdi2 Gmfg Gpnmb Gspt1 Gypc H2az2 Hectd1 Hemgn
Hipk1 Hmox1 Hnrnpa1 Hnrnpk Hopx Hp1bp3 Hprt1 Hsbp1 Hspa5 Hspa8 Hspe1 Iah1 Id3 Ifngr1 Il2rg Inpp5b Inpp5f Irf1 Irf2bpl Irf7 Irf9 Pnp Lamp2 Lck Lcp1
Ldhal1 LOC100910973 LOC120101643 LOC120102456 LOC366772 LOC494529 LOC498277 LOC641523 LOC685548 Lrrfip1 Ly86 Lyz2 Map3k12 Marchf6 Mat2b Mgp Mob1a Morc3 Mrfap1 Mrpl18 Mrpl53 Mycbp2 Myh9 Nap1l4 Ndufa5
Nedd4 Nek9 Nfe2l2 Ninj1 Nop53 Notch2 Npm1 Npy Nubp1 Nudt21 Nup153 Nxt1 Oas1k Ogt Ostf1 P4hb Pcbp1 Pecr Pfdn5 Pgk1 Pik3cd Pilrb2l2 Pip4k2a Plac8 Plcg2
Pnrc2 Pole4 Pon2 Ppp1cc Ppp2r1b Prdx1 Prex1 Prkd2 Prkd3 Psma1 Psma4 Psma5 Psme2 Ptcd3 Ptpn18 Ptprc Rab11b Rab29 Rab5if Rab6a Rac1 Rack1 Rad23b Ranbp9 Rasa3
Rbm3 Rbm39 RBMXRT Rere Resf1 Rheb Rhoa Rnase4 Rnasek Rpl10 Rpl10a Rpl12 Rpl23 Rpl29 Rpl39 Rps11 Rps19 Rps20 Rps5 Rps6 Rpsa Rsad2 RT1-Da RT1-DMb S100a9
Samd9 Sash3 Scp2 Sec11a Sec23b Secisbp2l Selenop Selenow Septin9 Serpinb9 Sesn1 Sh3bgrl3 Shisa5 Slc25a3 Slc25a36 Slc38a2 Slc40a1 Slco2b1 Sltm Snrpb Snrpel1 Snw1 Snx5 Son Sp110
Spop Sptbn1 Srgn Srsf11 Ssr2 Stk10 Tagln Tagln2 Taldo1 Tardbp Tbc1d14 Tbce Tcf7 Tcp11l2 Tfrc Tgoln2 Tln1 Tmcc2 Tmed2 Top1 Tpm4 Traf3ip3 Trak2 Tram1 Trim5
Trir Tsc22d4 Ttyh3 Txn1 Txnip Uba2 Ube2b Uhrf2 Unc93b1 Uso1 Usp18 Vcam1 Vdac3 Vrk3 Wbp2 Wdr1 Wipf1 Xpo7 Ybx1 Ybx3 Zbtb7a Zcchc7 Zfp36l1 Zup1

Down-regulated or lower (301):
Abcb6, Actl6a, Adam15, Adora3, Akr1a1, Alad, Alas2, Anapc15, Anp32e, Ap2m1, Arap1, ARD1, Arf5, Arid2, Arl4a, Atg101, Atp1b1, Atp5f1a, Atp5mc3, Atp6v0b, Bacc1, Bach1, Banf1, Bcr, Brd7,
Cad, Calm3, Capg, Capn15, Casp2, Cbx6, Cc2d1b, Ccdc22, Cdca8, Cdk1, Cdkn2c, Cela1, Cenpt, Cggbp1, Chd3, Chst10, Clcn1, Clic2, Clk4, Clns1a, Clps, Cnn2, Cnppd1, Cops4, Cops6,
Copz1, Cox14, Cpa1, Cpb1, Csde1, Ctbp1, Ctdsp1, Ctsf, Cuta, Cyb561a3, Dapk1, Dctpp1, Dennd4b, Dhrs1, Dhrs11, Dnajc15, Dnpep, Dus1l, Dusp11, Dusp2, Dut, Ehd2, Eif5, ELA2, Eln,
Emc10, Erp29, Faap24, Fancd2, Fbxo7, Fbxw5, Fcf1, Fcgrt, Fcna, Fgf9, Fip1l1, Fkbp1a, Flna, Fth1, Galnt2, Gata1, Gga3, Ghdc, Glod5, Glul, Gp2, Gpat4, Gpx3, Grn, Gstp1,
Gstt3, Guk1, H1f0, Hal, Hbs1l, Hcfc1r1, Hk1, Hmgb2, Hmgn1, Hmgn3, Ibsp, Incenp, Ip6k1, Isca1, Isyna1, Itpa, Jchain, Kcna2, Kcnn4, Kel, Khk, Kifc1, Kmt2b, Lamp1, Lamtor4,
Lat, Ldha, Limd2, Lsp1, Luc7l2, Lypla2, Lzts2, Maf, Mag, Maml3, Map2k5, Marf1, Mbd3, Mcpt1, Med25, Mgat3, Minpp1, Mknk1, Mmp14, Mmp2, Mogs, Mpp1, Mrpl16, Mrpl17, Mrpl28,
Mrps33, Mrps5, Mta2, Mvd, Mybl2, Myh11, Myo9b, Naxe, Ndufb11, Ndufb8, Ndufs7, Nedd8, Nlgn2, Nme1, Nme2, Nptxr, Nudt16l1, Nup210, Nup93, Oasl, Odc1, Orm1, Osbpl9, Pabir1, Pan3,
Park7, Pbx3, Per1, Pfdn1, Phb2, Phlda3, Phldb1, Pitpnb, Pitpnm1, Pkig, Pklr, Pla2g1b, Pmvk, Pola2, Polr2i, Pom121, Ppp1r9b, Prc1, Prcc, Prelid1, Prf1, Prg2, Prph, Psmb10, Psmb7,
Psmc4, Psmd13, Psmd2, Psme1, Ptp4a3, Ptpa, Ptpn6, Ptprj, Pts, Puf60, Pygo2, Rabl6, Racgap1, Rai14, Ran, Rarres2, Rassf5, Rbbp7, Rbis, Rbm17, Rcn3, Rela, Rexo2, RGD1563521, RGD1564906,
Rgs12, Rhoc, Rhog, Rnps1, Rpl21, Rpl35a, Rpl6, Rps10, Rps17, Rps3a, Rps8, Rrp7a, Runx1, S100a16, Sae1, Sars1, Sdcbp, Sdhb, Septin1, Sert1, Sf3b2, Slc17a5, Slpi, Smad5, Sod1,
Spc24, Spon2, Srrm2, Stmn1, Sub1, Sumo3, Sycn, Syk, Tacr1, Tarbp2, Thada, Thap3, Timm13, Tmem134, Tmem147, Tmem14c, Tmem176a, Tmem223, Tmem256, Tmem38a, Tmem50a, Tnpo3, Tor1aip1, Tpt1, Triobp,
Ttn, Tuba1b, Tubb4b, Tubb5, Tyrobp, Ubald1, Ubl3, Ubl4a, Ubqln4, Ubxn6, Ucp2, Uqcc2, Uqcrh, Urod, Usf2, Vim, Wdr12, Wdr83os, Wtap, Xpo1, Ypel3, Ypel4, Ywhah, Zeb1, Zfp219,
Zmat2

Gene list: Tranilast-300 mg/kg in CMC-Rat-Spleen-5d
